Gene set: rosiglitazone-6950
Species: Homo sapiens
Database: Harmonizome dataset CMAP Signatures of Differentially Expressed Genes for Small Molecules
Set type: small molecule perturbation
Association: gene-small molecule associations by differential expression of gene following small molecule perturbation
Measurement: gene expression by microarray

Increased expression (100):
KRT12, BORCS6, PI4K2A, CDC14B, GFI1, AK1, FEZ1, WHRN, IFT38, DUSP13B, CTBS, EPOR, DNAH3, TCP10L, NFX1, TUBGCP3, KDM4B, ERCC6, STYK1, SIX3, RB1, H2AC13, WDR91, SLC5A2, PASK,
ZNF639, PMS2P2, BLVRA, TRIO, BTF3P11, NCKAP1, LBX1, PLAA, XDH, LOC399491, KANSL3, PLCB1, MDM2, KLF5, SLC11A2, OR7E47P, CXCL8, FGF6, NKX3-2, DTX2, SSX3, IL1RN, EIF2S2, RNF6, RNF19B,
DACH1, FAS, PIP5K1A, KAZALD1, MAPK8IP3, EHD2, LILRB3, LCP1, CPT1A, ID4, PRB3, DGCR11, B4GALT1, NLGN1, MYO15A, CEP162, STX6, DALRD3, NXT2, RPS3A, NFYA, PCDHB17P, DNAJC28, CHST8, ALPK1,
RNF24, PRKCA, PMAIP1, ALDH6A1, GNAS, DCBLD2, ING1, RNFT1, CRLF1, CHRNA10, CSHL1, RHEB, SERPINA1, SIK2, CEP104, BGN, FCF1, FLJ21369, ZNF318, STON1, GPC3, CYP4F11, MYOF, SEC63, SSX1

Decreased expression (100):
ABLIM3, ACVR2B, AKR1C3, ARHGEF3, ARMC6, BEX4, CAPG, CBX7, CCDC88C, CDC42EP2, CEP131, CFD, CHPF, CHST10, CISH, CLCN2, COCH, CORO2A, CRABP1, CRADD, CRELD1, CRY2, CYP26A1, DDX6, DYNC2H1,
EDC3, EHHADH, ELOVL4, EPB41L5, FAM131A, FHOD1, FLVCR2, FOSL1, GADD45G, GAMT, GAN, GDAP2, GPR87, GSTM2, GTF2H2B, GTPBP6, HIRA, HYAL2, IFNGR2, IRAK4, IRF2BP1, IRF7, JMJD1C, KCNF1, KCNMB4,
KIAA0753, LRRC20, LRRC61, LYPD1, LZTFL1, LZTR1, MAN2C1, MAP3K14, MGAT4A, MMP15, MRPL46, MTMR11, MTSS2, OXTR, PACS1, PGPEP1, PLEKHG6, PODXL2, RAB3A, RIBC2, RNF19A, SCN1B, SLC6A14, SLC9A1, SPIDR,
STARD5, SUPT3H, TAF13, TBC1D17, TCTN2, TEDC2, THAP1, THAP7, THBS3, TIMM50, TMEM254, TNRC6B, TRIM5, TUBA3D, UBQLN4, UBTD1, USP18, VEGFC, VGF, XRCC3, XYLT2, ZBTB48, ZCWPW1, ZNF324, ZNF767P
